Gene list: vancomycin DB14969 mouse GSE7793 sample 3399
Species: Mus musculus
Database: Enrichr library Drug Perturbations from GEO
Study: GSE7793
Set type: genes differentially expressed after treatment with a drug or compound
Resource: http://www.ncbi.nlm.nih.gov/geo/

Up-regulated or higher (257):
Rbx1, Srrt, Serpinb9g, Camk2d, Apip, Farp1, Kplce, Polr2l, Zfp286it, Rasl11b, Frem1, Pdlim7, Vdac3, Gabarapl2, Ttc39c, Fam184a, Ddx1, Snorc, 9130015G15Rik, Magoh, Pcdh19, Btnl2, Gm14419, 5830410O09RIK, Dcxr,
Tifab, B9d1, Wdr74, Ahsg, Kank2, Snx4, Gnpnat1, Calu, Swi5, Rbm33, Spam1, Med31, Ly86, Eif4g1, Manba, Ric8a, Slc29a4, GM19575, Rnf111, Galnt4, Reg2, Hrc, Rfc3, 4930447F24Rik, Slc18a3,
Smo, Prss3, Mtmr4, Mfap2, BC029214, Sgce, Scrn1, Bcl6, Polr1h, Zeb1, Srf, 1810065E05Rik, Rpl10, Slc27a3, Elovl5, Spry2, Trdv2-2, Tbc1d12, Bri3bp, Eif3h, Zbtb11, Cops8, Pim2, Slc22a8, Prr9,
BB283564, Rad23b, Esrp1, Daglb, Gtpbp3, Prkn, Golim4, Mid1ip1, Slc22a5, Zfyve19, Mapk9, Cyb5r4, C1galt1c1, Cby2, Tsfm, Mpnd, Idi1, Emp3, Prorsd1, Cript, Pam16, Slc13a3, Slc2a8, L2hgdh, Wrn,
Mpzl2, Elf3, Trim54, Vstm5, A230038B01Rik, Gpx7, Fchsd1, 5830448L01Rik, Kcnj14, Ddx59, Septin5, Rbpj, Ccr1l1, Pask, Oard1, Or8b12i, Pip4k2c, Milr1, Eno1b, Adam33, 3222402N08Rik, Rarres2, Slc52a3, Kif1b, Ncoa7,
Nt5c, Morc4, Mtx2, 6530402F18Rik, 5430434N17Rik, 1700001O22Rik, Inpp5b, Asxl3, Cdc5l, Rcvrn, Zmynd10, Xk, 5530601H04Rik, Gabra6, Cdc42se1, Znrd2, GM19558, Kctd5, Atraid, Itch, Mrc2, Birc2, 3110027N22Rik, 4833419A21Rik, Snx20,
A430005L14Rik, C1d, Fbxl2, Cacnb2, Kcnq5, Zfp407, Cyp2e1, Ccdc32, Rnf113a1, Nfe2l2, Hmgb3, Fam98a, Zfpl1, Lgi1, Irf6, Ctsb, Zfc3h1, Pkia, Dhx40, Foxn4, Faim, Scarb1, Hdac3, Zfp944, Cass4,
Apbb1ip, Tinag, Ntm, AK129341, D3Ertd547e, 4930428O21Rik, C3, Nop53, Ces4a, Slc23a3, Rptoros, Prl3d1, Atp6v0b, Tusc1, Pla2g4c, 9330184L24Rik, Rpl28, Cipc, Gramd1a, Glra1, 2810403D21Rik, D8Ertd317e, Tmprss11d, Lpl, Zfand1,
Tagap1, Sox3, F13b, AA986695, Bex2, Pdyn, Galk2, 2310011J03Rik, Cox5b, Hspbp1, Trappc2l, Hddc2, Reg1, Rdh16, D930002L09Rik, Mrfap1, Plekhm1, Clpp, Zmiz2, Ap1m2, Fer1l4, Stk38, Gls, Rdh10, Cstf2t,
Gzma, Ilk, Lime1, Grpel1, Eif2a, Sec61g, Nucleolin, Hgs, Cep83, 1110035H17Rik, Pex14, Hmgcl, Lsm14b, 4933428P19Rik, Rad18, Rfxap, Myo5c, Copz2, C1qtnf6, Tyw1, Efcab12, Inpp5d, Dysf, Ilf2, Cox16,
Eqtn, Chrna3, Gpn3, Mrps18b, Appl2, Cyp4x1, Mpc1

Down-regulated or lower (343):
1500011B03Rik, 1700001G17Rik, 1700008F19Rik, 1700028E10Rik, 1700030K09Rik, 1700110I01Rik, 2610028L16Rik, 2900034C19Rik, 3021401N23Rik, 4632409D06Rik, 4733401D01Rik, 4833439F03Rik, 4930466I24Rik, 4930500A05Rik, 4930500H12Rik, 4930512B01Rik, 4930544L18Rik, 4933415A04Rik, 4933433M23Rik, 5430416B10Rik, 8430428J23Rik, 9430029E18Rik, 9530006C21Rik, A130033P14, A130078K24Rik,
A330001L22Rik, A730056A06Rik, Abca12, Abhd18, Abhd5, Acd, Acer2, Ackr3, Acot8, Acss2, Adnp2, Ak7, Aldoart2, Alpk3, Ampd3, Anapc4, Ankrd10, Antxr2, Aox1, Ap1b1, Apoa4, Apoc1, Arhgap1, Arhgap36, Arhgdib,
Arid1a, Arih2, Arl4c, Arr3, Asf1b, Atoh8, Atp1b3, Atp2b1, Atp9a, AU015680, B230325K18Rik, Bahcc1, Banf2, Best2, Brms1l, Bsdc1, C79240, Cap2, Cat, Ccdc121, Ccdc97, Ccnk, Cct2, Cd81, Cd83,
Cdc42, Cdc6, Cdh11, Cdk19, Cga, Chpf2, Chrd, Chrm4, Cip2a, Cks1b, Cldn9, Clnkos, Clta, Clybl, Cnpy1, Cox5a, Crybb2, Csdc2, Csf3, Cul7, Cybrd1, D15Ertd529e, D630004N19Rik, Dbh, Dcaf12l1,
Dennd5a, Dlk2, Dsn1, Dynlrb1, E130107B13Rik, E230032D23Rik, E530011L22Rik, Edem1, Efcab3, Egln3, Eif1ad6, Eif1ad8, Eif1ax, Eif2b1, Eif2b5, Elovl2, Elovl4, Emc4, Emilin1, Eogt, Esyt2, Exoc6b, Exosc5, Ezh2, Fabp6,
Fbl, Fbxo8, Fbxw21, Fcgrt, Fgd2, Fgd3, Fhl2, Fkbp4, Fpr2, Frg1, Fxr2, Gaa, Gas7, Gdf10, Get4, Ggt7, Gigyf1, Glb1, Glrb, Gm12481, Gm14326, Gm2381, Gm4274, Gm6787, Gm9706,
Gm9861, Golga7, Gpatch8, Gpc4, Gphr, Gpm6b, Gpr101, Grin3b, Gstp1, Gtf2f1, Hacl2, Hdc, Hoxa2, Hoxc4, Hoxc9, Hsp90ab1, Htr1b, Htr1f, Ifitm10, Ifna5, Igsf11, Il10, Il17rd, Il21r, Ino80,
Ints15, Ints4, Isyna1, Itgb2, Josd1, Katnal1, Kcnip1, Kcnj10, Kdg4, Kif2b, Kis2, Klf9, Klhl18, Kyat3, Lamc1, Lao1, Litaf, Lrrc2, Lrrc26, Ltbr, Ly6g6c, Mab21l2, Mal, Mbd3l1, Mcm4,
Mfrp, Mgat4b, Mgst1, Mid2, Mrpl10, Mrpl37, Mrps33, Ms4a10, Msh6, Msln, Mto1, Mxra7, Myl12b, Naa38, Nabp2, Nags, Nckap5l, Ndufa9, Ndufc2, Nectin2, Nedd1, Nfx1, Nhp2, Nop2, Nr1d2,
Nr2c2ap, Nrxn2, Nsmaf, Ntrk1, Nudt16l2, P2rx7, Pars2, Paxbp1, Paxip1, Pcgf1, Pck2, Pde1c, Per3, Perp, Pgbd5, Pgm3, Pgrmc2, Phldb2, Pitpnm2, Plekhm3, Plpp5, Ppil6, Prdm4, Prnp, Procr,
Prss32, Ptcd2, Pxdc1, R74862, Rab1b, Rab5a, Rab5c, Rasa4, Rbks, Rbl1, Rbm24, Rbm3, Rbmx, Rcor2, Rev3l, Rfwd3, Rgs13, Ribc1, Rnd3, Rnpep, Ror1, Rpusd2, Sack1f, Samd9l, Sap30l,
Sbk1, Scrn2, Selenow, Septin9, Serinc3, Shq1, Sik3, Sil1, Skic2, Slamf9, Slc37a3, Slc40a1, Slc4a5, Smim3, Smurf1, Snord47, Snx3, Soat2, Spock1, Sptssb, Srrm1, Srst, St6galnac4, St7, Stk10,
Stk25, Taco1os, Taf1c, Tarbp2, Tbcel, Tbx6, Tcl1b4, Tcta, Tecr, Teddm3, Thap6, Tmed11, Tmem269, Tmem97, Tnfaip2, Tor4a, Tpst2, Trim28, Trim3, Trip4, Trmt112, Tsen54, Tspan12, Ttc5, Tuba1b,
Tubb2a-ps2, Txndc12, Ubr5, Uchl5, Vcp, Vdac2, Vsig10l, Wasf2, Wfikkn2, Wmp, Zbtb17, Zfp207, Zfp280b, Zfp395, Zfp423, Zfp991, Zfp994, Zranb2
